Organism: Homo sapiens
Source: Enrichr library Sciplex Drug Perturbation Signatures 2025
Set type: genes differentially expressed after treatment with a drug or compound
Resource: https://jaspar.elixir.no/

Up-regulated or higher (500):
AAGAB, ABCA1, ABCC1, ABCC2, ABCC3, ABCC4, ABCG1, ABHD3, ACTR2, AFF1, AFF4, AGFG1, AGO3, AKR1B1, AKT3, ALCAM, AMIGO2, ANAPC1, ANK3, ANKRD17, ANKRD27, ANKRD30A, APP, APTX, ARCN1,
AREL1, ARHGAP26, ARHGAP5, ARHGAP9, ARHGEF28, ARHGEF3, ARID1B, ARL15, ARL8B, ASAH1, ATF7IP2, ATG5, ATL2, ATP1B1, ATP6V0A1, ATP6V1D, AUTS2, AVL9, B3GALNT2, BABAM2, BAIAP2L1, BASP1, BAZ2B, BCL2L13, BCLAF3,
BHLHE40, BICD1, BICRAL, BMERB1, BMPR1B, BPTF, BRD10, BRWD3, C5, CACNG6, CALU, CARMIL1, CCDC91, CCDC93, CCNJL, CD151, CD99L2, CDC42BPA, CDK19, CDR2, CEP290, CERS4, CFAP36, CHGB, CHKA,
CLIP2, CMTM8, CNTN1, CNTNAP3, CNTNAP3B, COL18A1, COL4A4, COL4A5, COLGALT1, COPA, CP, CPEB4, CPNE4, CPPED1, CREB1, CSTPP1, CTBP2, CTSL, CUL3, CUX1, CYB5B, CYB5D2, CYP24A1, CYRIB, CYSTM1,
DAPK1, DDIT3, DDX17, DENND11, DENND4A, DENND6A, DGKD, DIAPH2, DLGAP3, DNAAF9, DOCK4, DOCK5, DPYD, DRAM1, DSCAML1, DST, EFNA5, EGLN1, EHBP1, ELOF1, ENAH, ENOSF1, EPHX1, EPS8, ERN1,
ETNK1, EVA1C, EXOC6B, FAF2, FAM107B, FAM177A1, FAM222B, FBXL20, FBXO28, FBXO38, FBXW7, FCGBP, FER, FEZ2, FGL1, FHIT, FILIP1, FKBP5, FMNL2, FNDC3A, FNDC3B, FOSB, FOSL1, FOXJ3, FOXN2,
FRK, FSTL4, GARRE1, GART, GCLM, GCNT2, GCNT3, GDF15, GEN1, GFPT1, GGNBP2, GNA12, GNPTAB, GOLGB1, GOLM1, GOLPH3L, GON4L, GPC6, GPCPD1, GPHN, GRAMD1A, GRAMD1B, GRB10, GSE1, GULP1,
HACD2, HEATR5A, HELZ, HGD, HHIPL2, HIBCH, HIF1A, HIP1, HIPK3, HKDC1, HLA-DMA, HOMER2, HSD17B14, HSD17B4, HSF1, IFNAR2, IGF1R, IGSF1, IL1R1, INO80D, INPP5B, INVS, IRAK2, IREB2, IRS1,
IST1, ITGA10, ITGA2, ITGB1, ITGB5, JARID2, JMJD1C, KDM2B, KDM4C, KDM5A, KDM5B, KHDC4, KIAA0319L, KIAA1671, KIDINS220, KLF7, KLHL5, KRCC1, KTN1, LAMP2, LANCL1, LDLRAD4, LHFPL2, LINGO2, LIPH,
LLGL2, LNX1, LPGAT1, LPP, LRIG2, LRMDA, LRP10, LRP6, LRRC23, LRRK1, LUC7L3, LYRM4, MACROD2, MAGI2, MAML3, MAP2K4, MAP3K2, MAP3K20, MAP3K9, MAP4K3, MAPK6, MAPK8, MBD5, MBNL2, MCTP1,
MDM2, METTL2A, MGLL, MICU3, MIDEAS, MKLN1, MLLT3, MNAT1, MSI2, MTCH2, MTHFD1L, MTOR, MUC5B, NAA35, NCEH1, NEBL, NECTIN2, NEDD9, NFAT5, NNMT, NPAS2, NPLOC4, NQO1, NR1D2, NR2C2,
NR4A1, NR5A2, NRG1, NT5C2, NTN4, NUBPL, OPHN1, ORAI2, OSBP, OSTM1, PAPPA, PAPSS2, PAQR5, PATJ, PCDH9, PCDHB16, PCED1B, PCMTD1, PDE7A, PDE8A, PDGFD, PDPR, PELI2, PER2, PHACTR4,
PHF21A, PHLPP1, PHLPP2, PIBF1, PIK3C2A, PILRA, PLA2G4A, PLA2R1, PLAA, PLCB1, PLEKHH2, PLPP1, PLS3, PMEPA1, POC1B, POLR1A, PON2, PPA2, PPARA, PPME1, PPP1R12A, PPP3CB, PRAG1, PREPL, PROCR,
PRPF3, PRPF40A, PRSS3, PSME4, PTBP3, PTGR1, PTGS2, PTPN12, PTPRF, PTPRK, PTPRS, PYGB, RAB10, RAB1A, RAB7A, RABGAP1, RALGAPA1, RANBP10, RAPGEF1, RAPH1, RASSF3, RBM14-RBM4, RBM23, RBM39, RDX,
RFX7, RGS17, RHOA, RHOBTB1, RHOQ, RHPN2, RICTOR, RIOK3, RNF115, RNF145, RNF170, RNF38, RNPEP, RORA, RPH3AL, RPRD1A, RPS6KA3, RRN3, S100A10, S100A6, SAMD4A, SASH1, SBNO1, SEC23IP, SEC24A,
SEMA3C, SERF2, SERPINE1, SETBP1, SFTPA2, SH3KBP1, SHLD2, SIK3, SKIL, SLC17A5, SLC20A2, SLC23A1, SLC25A21, SLC2A13, SLC2A3, SLC30A5, SLC35B4, SLC38A2, SLC38A9, SLC6A6, SLC7A11, SLC7A5, SMARCC1, SMYD3, SNRNP70,
SNTB1, SORT1, SOS1, SOS2, SOX6, SPAG9, SPICE1, SPINT2, SPIRE1, SPOPL, SPPL3, SQSTM1, SREBF2, SRPX2, SRSF11, STK39, STRBP, SUCO, SYBU, SYNJ2, SYT1, SYTL2, TACC1, TACC2, TAF2,
TANC2, TANK, TAX1BP1, TBC1D12, TBC1D15, TBC1D4, TBC1D5, TBC1D8, TBCK, TC2N, TCF25, TDRD3, TFCP2, TFPI, TGFBI, TGIF1, THEM4, THOC2, THSD4, THSD7A, TLK1, TM9SF3, TMC5, TMC7, TMED10,
TMEM135, TMEM156, TMEM41B, TMOD3, TNFSF15, TNPO1, TNS3, TOM1L2, TPD52L1, TPM1, TRIM5, TRPC4AP, TTC1, TTC19, TTC39B, TTC6, TXNRD1, UBAP2L, UBE2E2, UGDH, USO1, USP36, USP53, UTP14A, UTRN,
VASP, VCAN, VEZT, VPS13A, VPS13C, VPS35L, WASHC2C, WWC3, WWOX, XIAP, XPO1, XPO5, YAF2, YARS1, ZBTB20, ZC3H12C, ZFAND6, ZKSCAN1, ZMAT4, ZMYND11, ZNF217, ZNF251, ZNF518A, ZNF638, ZNF644

Down-regulated or lower (500):
TBC1D22A, HNRNPAB, ZCCHC7, IQGAP1, GANAB, BICC1, MYO1E, TUT4, TPI1, MGST3, HDLBP, STT3B, RPS17, TUBB4B, ST3GAL2, KPNA6, HNRNPA1, TASOR2, PTGES2, ASAP1, SPTBN1, ELP4, ELF2, KRT18, ROBO1,
MARK3, GSTP1, DSPP, AP3D1, KRT7, RPL4, CAMKMT, RPS14, PRSS23, KRT8, SDF4, MYO19, FUS, CD2AP, VTA1, SH3RF1, VDAC1, TLN1, LMNA, PNPT1, R3HDM1, GATAD2B, MCM4, DBF4B, AP1S3,
G6PC3, PANK2, SGCD, MKI67, CPLX2, BCL2L1, PAICS, EIF5B, RUSC2, RPLP0, HM13, PSMF1, EPB41L1, CAVIN1, MRPS34, MB21D2, RBFOX3, EIF4G1, RPS5, COX5A, TMSB10, KDM2A, NCOA3, SLC22A3, TRAF3,
TALDO1, DNAJA3, PAWR, TRIM24, HSP90AB1, EXT1, TMSB4X, RPLP1, LPCAT3, RPL23A, DENND1A, EML4, ADCY9, MAP2K6, POLR2L, EZH2, TOMM20, GTF2I, MTUS1, PRKDC, RPS11, MECP2, YWHAQ, MCM8, PDIA3,
PTPN18, GATAD1, TOP2A, AKR1C3, MPRIP, CUL1, STX8, MGAT5, PPP2R2A, NEIL3, BAZ1B, LAMB1, TRIM37, CEBPZ, PRKCA, HSP90AA1, CEP128, ANKRD11, H4C3, GOLGA4, VPS53, ANXA4, RPL19, LMNB2, RANBP17,
SRPK2, EIF2AK1, FTH1, IPO7, NCOR1, SSH2, ZBTB7A, PARD3, MYO10, AZIN1, NF1, NCOA1, GALNT14, PCSK5, GPBP1, EPC2, SRRM1, DHDDS, PDE10A, VRK1, MAVS, GNPDA1, MICAL3, GNAQ, TJP1,
PIK3C2B, EIF3B, MOSMO, SLC25A2, MAP3K14, MGST1, ABI2, POTEF, DDX56, AKR1B10, TTC17, TCF7L2, GALNT15, EP300, FOXP1, GTPBP4, ACTG1, UBE2G1, IGF2BP1, KIF13A, BTBD9, PDE4B, CUEDC1, LDLR, PAFAH1B1,
FADS2, KHDRBS1, EEF2, UBE3C, CERS6, RBL1, ANXA2, TLK2, RPS20, AGR2, CEP89, ZRANB3, PHLDB2, GSPT1, STK32B, DDX52, PELP1, TOR1AIP2, PM20D1, SNX5, LIMCH1, PDK4, VDAC2, HNRNPU, GOSR1,
RPL7A, SBF2, RCOR1, PPP2R5E, PKM, SLC39A11, YWHAE, FAM168B, TRPM7, TKT, TTC28, TPM3, ECE1, ZSWIM6, CSNK2A2, PDE4D, PTCD3, GLIS3, WNK1, RACK1, CCDC138, SVIL, ARFGEF1, NOP58, UBL4A,
NLN, PRC1, RFWD3, LARP1, SENP6, ZNRF3, CLASP1, RPL15, VPS72, LGR4, SLC12A2, ATG10, PBX1, TSPAN14, PDZD8, KIF21A, LONP2, HSPD1, WDR62, WDR35, MAGT1, LBR, HDAC8, CMSS1, CLASP2,
CFDP1, NEDD4L, RBM25, UBA2, RPN2, SUPT16H, EIF4B, WDR70, GPX2, NAP1L1, ARFGEF2, RRBP1, WDPCP, ASPM, CNKSR3, DHX15, RPS8, NDUFS8, RC3H1, PLEKHA7, HNRNPL, HIPK2, AKR1C2, AGAP1, GSK3B,
ZNF652, ENO1, ABHD2, VMP1, GAPVD1, INO80, TMEM245, LUC7L, THRAP3, HADHA, GPS2, NAMPT, ASH1L, B4GALT5, MAN1B1, SCD, SMC3, CIP2A, CAND1, RPL37A, CAPZB, LAPTM4A, UBR2, CSDE1, RAB3GAP2,
ACACA, ACTN1, GPRC5A, CENPF, PCGF6, EPHA6, MED13, ERC2, PHKA2, MYLK, MAD1L1, CAMK2D, AP2B1, FLNB, UBB, DCBLD2, MYO1B, UNC13B, ALDH3A1, LARGE1, P4HB, SFPQ, CEACAM6, PRIM2, IGFBP3,
VIM, RPS16, CAMK1D, ADGRG6, COPB1, ACTN4, NRIP1, MED13L, LRP1B, ACAP2, CLDN2, HSP90B1, NSD2, EEF1B2, PRKD2, ASCC3, CMIP, ADNP, TFAP2A, CA12, MYO9B, MUC5AC, ATP6V0E1, CEP112, CACNA2D1,
AHNAK2, PPM1G, CCT4, MACF1, NFIA, CAMK2G, KATNBL1, RPL13A, NKAIN3, SSR2, NFATC3, EEF1D, NCAPD2, KDELR1, BBX, RSL1D1, SLC25A1, KPNB1, NCOR2, BRIP1, RNFT2, ZNF280C, UIMC1, ATAD2, H3-3B,
GTF2IRD1, ARL6IP6, ATP1B3, ZNF710, CEMIP, MPG, UGGT1, SEPTIN9, WWC1, PLCH1, ARHGAP11B, TBCD, NUCKS1, SNRPB, KMT2C, GMDS, SPATS2, METTL15, NUFIP2, PRRC2C, PDLIM5, BSG, NSD3, LARS2, FOXO3,
IGFBP4, RPSA, FAT1, CSGALNACT1, ZMIZ1, TPX2, DSTN, GDI2, ID1, DNAJC5, CCT3, CAPNS1, BRCA2, DIAPH1, RNF43, SEC16A, PRRC2B, SKA2, CAV1, SLIT3, PCLAF, PEAK1, TCF12, HACD3, AKAP12,
ATP5MC1, CPNE1, TPR, PTPN2, FTO, AOPEP, PFN1, SCFD2, THADA, VPS13B, NCAPG2, CNOT10, NUP107, TGM2, MINK1, XYLB, RPL8, TUBB, UBTF, VKORC1L1, MUSK, PPIB, STIP1, LOC112694756, SHANK2,
RIC8B, GPATCH8, PHTF2, FANCA, USP37, CCND1, ILF3, RPS2, SH2D4A, RPS6, PA2G4, GRB2, SLC38A10, PTGES3, ABTB3, AK4, PDE3A, MALT1, CD44, MYCBP2, DOCK10, ADAM17, ANKRD44, GAPDH, GNB1,
DNM2, ZNF609, RALY, TUBA1B, ZSCAN5A, PTMS, SRRM2, AKAP13, SND1, FTL, INTS1, AGTPBP1, DCTN2, SLC35F3, DIAPH3, PCCA, BUD23, RPL37, KRT81, IGF2BP3, RPL23, PLEC, VCL, BRCA1, PTPRM

Gene list: A549 2-METHOXYESTRADIOL 1ΜM 72H
